Experiment: NFYC
Organism: Homo sapiens
Source: ChEA3 benchmark signatures
Content: genes that change after knockdown of a transcription factor in a lymphoblastoid line

Genes (600):
ZNF804A PDGFRB ZNF484 SUV39H2 DNAJC12 USP24 TATDN2 NUCB1 MCOLN2 NMT1 ATOSB SNX30 KLF10 ZNF10 REC8 NFYC LTBP4 CA4 RFNG TENT5C AMD1 GEN1 CYCSP52 KNL1 NPAT
ADCK1 H2AC8 RRP9 CHRNA5 ASPHD2 PRR7 UBE2E2 DPM2 BAX MAP7D3 APPBP2 ARRB1 RPL7A ZNF385D ORMDL3 ZCWPW1 DICER1-AS1 DDX51 COA4 ZMYND11 TRIB1 PRF1 VPS25 RRAGA BTBD10
POLR2C CXCR4 RNY5 PRDM1 GPRC5C ATG2A TMED1 CENPH RABIF C2orf15 INSM1 S100A9 RTL8C LRIG1 RPS3 SIRT6 ALDH9A1 RGS17 BLOC1S6 PAOX BDNF SREK1 TOGARAM1 SESTD1 OSTM1
MEGF8 SHROOM4 GEMIN5 TNFAIP2 AVPR2 DNAJC27 SLC25A45 WDR75 SERPIND1 TACC1 WNT11 FHL2 GSX2 GPR18 EIPR1 ATXN1 UBXN1 PTGR1 CGAS CLYBL VPS37C ZNF652 PIGF ERRFI1 NOL9
RNPS1 TMEM17 MAPKAPK5-AS1 FFAR2 KIAA1328 FAM117A GZMH FAIM CNMD RIPK3 N4BP2L1 COPG1 TRIM32 ZC3H10 SNORA73B KCTD17 DCTN3 RNF144A TGIF1 SLC27A3 NSMCE3 MIR1267 LMTK3 KIAA1671 ZNF641
SMIM3 ANXA1 BLK THOP1 PSIP1 NEUROG2 VWA5A ZNF416 DHODH CHCHD10 VTRNA1-1 PLLP NKG7 MRM2 BLOC1S4 PPFIA1 ERAP2 CYP2J2 MARCHF6 SNX29 HLA-DPB2 SNX12 BCHE ANGEL2 DLX1
ZNF280C DUSP22 FMNL3 FUT8 FRS3 ZNF700 ZNF236 PGRMC1 STOML2 GCNA DPP9 RIMOC1 ZFYVE1 COL9A2 MAN1A1 ZNF585A MICB FCMR NHP2 VSIR SCAND3 TSLIG3C CYTH4 ZNF260 ZNF318
TP63 PMAIP1 RBM12 MAT2A SULT1A1 CEP70 CNTNAP1 C19orf44 IFNA2 GOLGA6L6 TNFRSF21 PMS2 PACS1 TBC1D10B CCDC25 CRK ZNF324 METTL23 IKZF2 RBM43 CDH2 PDCD2L MMD THAP6 SLC25A25
SMC1A TNFRSF10B HEATR1 RAD54L2 ISG15 MAP3K2 KIAA0586 PPP2R5D PFKL MCMDC2 NMRAL1 C5orf24 CPTP C8orf76 RARS1 SLMAP PDE4B SH2B1 RFLNB WNT5B BARD1 ZW10 SDC4 CCDC124 HBEGF
SH3BP1 ANKLE2 ANGPTL6 ELF2 OSR2 CMTR2 APLP2 CYFIP1 SUPT5H SYNCRIP ZBP1 ALDH1A3 ZNF79 INTS6 TRAPPC3 OXTR DHX9 RNF113A FANCC PARM1 ZNF22 MINDY1 MX2 DCTN2 KLF2
KRR1 ROGDI GZMB CDC42EP3 NEDD8 OXCT1 SNORD15B UBE3A ALG14 LINC02900 GCDH PRAG1 APPL2 RAD51C CATSPER2 SH2D3C LEPROT DDX31 CLEC4A WWOX DYRK2 TRAPPC1 TES TMEM123 EDF1
ZNF614 PIGR ZNF77 TAPT1-AS1 MTMR2 MAK TRIM23 ERP27 RGS2 TNFRSF17 TXNDC9 E2F8 TRIM4 ALPP HNRNPA1 SNORD14A SP2 ZBTB48 FBXW9 LTAP1 DERL3 KLHL13 KCTD11 MAP3K12 OSGEP
ACSL1 TWF2 CASP7 KLHL5 CD164 ZNF841 MAPKAP1 HSPA8 EMC1 ZNF876P MORC3 DDX41 CETN2 ZSCAN9 IGSF8 RPL17 XTBD1 SLC44A4 LRRK2 GDAP2 SCNN1D FOXM1 NEDD4L ZNF394 EXOC5
LGALS2 SRSF3 FKBP15 HK2 CNST SLC75A1 LARS2 CCDC90B CEP128 MFSD12 KDM3B MRRF BMPR2 FBXW8 LPGAT1 CLEC17A NSFL1C DDRGK1 HIVEP1 TALDO1 RERE NCK1 GPR153 ZNF432 POC5
ERCC4 EHD4 CD68 KIAA0232 GIPC1 ZFP36L1 SQSTM1 OTUD6B LYRM2 TSLIG1 DPY19L1 CENPQ RBBP8 GUCY1B1 MYL6 RNF4 POGLUT1 HEPH ESR2 KIFAP3 TRAPPC9 TPD52L1 CALHM3 NSG2 SLC25A10
RFC1 PSMB8 STK33 LONP2 CNOT8 ANKDD1A CLEC2D ARID5B ING4 GJC1 CLIP3 RAB15 RIMKLB STK25 ARFGEF1 HCFC1 C8orf48 VPS11 TLE6 BCO1 TRAFD1 SNORD12C AURKAIP1 CCL22 ACER3
POLB CD163L1 ZNF613 EXOSC1 RPL11 SWT1 SEL1L3 TGM2 SLC50A1 PNPLA2 IRF5 NIPAL2 SUZ12 MTRFR ZNF823 TOX2 SNORD100 ZSCAN21 MPP1 CFDP1 TMEM150A RAB30 LIN52 NICOL1 GATAD1
ATXN7L3B NIM1K C5orf15 SORL1 MED17 IFIT3 METTL5 ACTA2 MKNK1 LIPG COG4 NINJ2 ATP2C1 ZNF552 WT1 CUL7 B4GALT7 SMCR5 KLHL8 ARHGEF2 SLC35F6 TRIM25 PTPRK RHBDF2 ZNF503
KCNH6 CCNJ BTN3A3 RPS6KA2 KAT6B OR2AG1 AP2B1 TMEM192 SLC35F3 SKP2 VKORC1L1 FCN1 GLRX EMG1 AOC1 SCAND1 TNF SLC25A44 ICOS SPO11 CREB3L2 PHB2 CREB3L4 EDEM2 PRR21
SLC18B1 GABPB1 NHLRC3 MRPL9 ABRAXAS1 KCTD1 EDN1 ZNF713 PDE4A CRYM INPP5A AAR2 PSMB6 TRIM8 PTMS PPP1R11 TTC3 EEF2 RELA PGRMC2 MRPS2 KDELR1 TRIM6 DPY30 SNORA24
RPL13P5 CCNT2 PHF13 GPAT4 THUMPD3 INPP5D NUDT16L1 RTL8A ZNF681 JAM2 TMEM39A TBC1D10A CBLL1 CHUK SNORA3B SLC39A10 TIMMDC1 CTSS GTPBP10 TEFM BRWD3 BBS7 PCCA PLP2 NCAM2
ZNF671 PLAUR MPHOSPH10 ABHD12 TUBG2 KATNIP AP1S1 IDI2 SNORD84 TMEM263 GNAS GLDC EID2B MYOM2 PFN4 SEMA4F EHBP1L1 GNAI2 NNT PHF21A NETO2 CRAMP1 NT5DC1 HIGD2A CCHCR1
MIR106A SEMA3E ZNF76 SLC8A3 ZBED4 AKAP5 HDHD3 NCR3LG1 ERLIN2 ZNF644 CENPBD2P ZNF212 ZNF140 SAMD9 CAMK1 FGD3 PALB2 NTAQ1 TERF2IP SMDT1 ABCC4 PIGT TRIP11 ZNF691 ADORA1
HYCC2 IFFO1 LLGL1 PLPPR5 RNASE6 PCM1 SLC7A7 NAP1L4 USP15 ACLY INPP5K CEBPG SYVN1 ALS2 NCS1 RAB8A DCLRE1A DENND3 ATP6V0E2 ABHD6 CREB1 CMKLR1 FKBP14 DUSP5 ZNF583
